Organism: Homo sapiens
Source: Enrichr library LINCS L1000 Chem Pert
Set type: genes differentially expressed after treatment with a drug or compound
Resource: https://clue.io/

Up-regulated or higher (82):
ABR, ADCY9, ADH5, AFF1, ALG12, APAF1, APEH, ARHGAP12, ARHGAP19, ARHGAP22, ATF1, ATP1B1, ATP2B1, ATP6V0E1, BCKDHB, BTF3P11, CCKAR, CCL17, CEP76, CHRNA5, CRBN, CTRB2, CTSB, CYP2E1, DKFZP434A062,
DNAH9, DNAJB2, DNMT1, DTX2, FOXC2, FRMPD1, GABPB1, GATA1, GCLC, GPD2, H4C6, HUS1, ID4, IFNGR1, IL16, IL17RC, INF2, IPO9, ITCH, ITGA8, ITSN2, KCNA2, KCNK5, KCNQ1DN, KIAA0894,
KRT6A, LHCGR, LSM14A, MPZL1, MRM1, MTCL1, NOX1, NPAS2, NPRL3, NTRK2, PGAM1, PIGH, PKLR, PLPBP, PPFIBP1, PSORS1C2, PTK2B, REEP4, RIMS2, RPAP1, RTN3, SFRP1, SOS2, SOX11, TADA3,
TAF6, TBC1D1, TJAP1, TSKU, USP14, XRCC4, ZCCHC24

Down-regulated or lower (42):
- ARHGAP15 (Rho GTPase activating protein 15)
- BOP1 (BOP1 ribosomal biogenesis factor)
- DRAM1 (DNA damage regulated autophagy modulator 1)
- ZNHIT3 (zinc finger HIT-type containing 3)
- OXCT1 (3-oxoacid CoA-transferase 1)
- ATP6V0C (ATPase H+ transporting V0 subunit c)
- ADCY2 (adenylate cyclase 2)
- BMP3 (bone morphogenetic protein 3)
- S100A13 (S100 calcium binding protein A13)
- CDKL5 (cyclin dependent kinase like 5)
- CAPRIN1 (cell cycle associated protein 1)
- NRF1 (nuclear respiratory factor 1)
- EGFR (epidermal growth factor receptor)
- ZNHIT6 (zinc finger HIT-type containing 6)
- DNPH1 (2'-deoxynucleoside 5'-phosphate N-hydrolase 1)
- C6orf62 (chromosome 6 open reading frame 62)
- DYNLL1 (dynein light chain LC8-type 1)
- BAZ2A (bromodomain adjacent to zinc finger domain 2A)
- AURKA (aurora kinase A)
- ZNF79 (zinc finger protein 79)
- DDR1 (discoidin domain receptor tyrosine kinase 1)
- BAHD1 (bromo adjacent homology domain containing 1)
- BEND5 (BEN domain containing 5)
- ZNF783 (zinc finger protein 783)
- KNOP1 (lysine rich nucleolar protein 1)
- CFLAR (CASP8 and FADD like apoptosis regulator)
- GABRA4 (gamma-aminobutyric acid type A receptor subunit alpha4)
- CREBBP (CREB binding lysine acetyltransferase)
- ANXA11 (annexin A11)
- ELK4 (ETS transcription factor ELK4)
- DUSP4 (dual specificity phosphatase 4)
- GP9 (glycoprotein IX platelet)
- HCG4 (HLA complex group 4)
- ARL1 (ARF like GTPase 1)
- STAT5B (signal transducer and activator of transcription 5B)
- ATXN7L1 (ataxin 7 like 1)
- ADAM3A (ADAM metallopeptidase domain 3A (pseudogene))
- ARFRP1 (ARF related protein 1)
- DPY19L2P2 (DPY19L2 pseudogene 2)
- ZSCAN12 (zinc finger and SCAN domain containing 12)
- DSP (desmoplakin)
- FAM120A (family with sequence similarity 120 member A)

Gene set: CPD002 MCF7 24H-alfacalcidol-10.0
